Organism: Homo sapiens
Source: Harmonizome dataset Carcinogenome Chemical Perturbation Carcinogenicity Signatures
Set type: small molecule perturbation
Association: gene-small molecule perturbation associations by differential expression of gene following small molecule perturbation
Measurement: gene expression by L1000 assay

Increased expression (15):
GPER1, UGDH, PPARG, OLFML2B, NOL3, CNPY3, MAPKAPK5, SEMA3G, PSMD10, COMP, THAP11, TBX2, DDX10, INTS3, AGR2

Decreased expression (7):
VDAC1 TLCD3A S100A8 CD44 RAI14 CSRP1 HOXA10-HOXA9

Gene list: CRCGN016_MCF10A.WT.HP_24H:D16
2-ethyl-2-hexenal 99.96 um perturbation at 24 h in MCF10A.WT.HP (Carcinogenome)
